Organism: Homo sapiens
Source: Enrichr library LINCS L1000 Chem Pert
Set type: genes differentially expressed after treatment with a drug or compound
Resource: https://clue.io/

Up-regulated or higher (43):
ALDH3A1 ALMS1 ALOX5AP ANKRD12 AP1S1 AP1S2 ASGR2 ATP2B4 BCKDK BCL10 BMP3 BRCA2 C6orf62 CD81 CDV3 CIB2 CLN3 COL1A1 CRY2 DEXI EP300 ESR1 FAM149B1 FAM153A GSDME
IL17RC INF2 ING1 INVS ITGA8 KAZALD1 NMRK1 NPR2 NR0B1 NR0B2 NRF1 NRL PMM2 PRPF18 PTK2B RPP38 SYNGR3 ZNF287

Down-regulated or lower (37):
- ACTL8 (actin like 8)
- ADSL (adenylosuccinate lyase)
- AKT1 (AKT serine/threonine kinase 1)
- ALPL (alkaline phosphatase, biomineralization associated)
- APOE (apolipoprotein E)
- ASF1A (anti-silencing function 1A histone chaperone)
- ASMT (acetylserotonin O-methyltransferase)
- ATXN2L (ataxin 2 like)
- BCLAF1 (BCL2 associated transcription factor 1)
- C2CD2 (C2 calcium dependent domain containing 2)
- CDKN2D (cyclin dependent kinase inhibitor 2D)
- CHRNA4 (cholinergic receptor nicotinic alpha 4 subunit)
- COPS7B (COP9 signalosome subunit 7B)
- COPS8 (COP9 signalosome subunit 8)
- COPZ2 (coat protein complex I subunit zeta 2)
- CYP51A1 (cytochrome P450 family 51 subfamily A member 1)
- DNAJC6 (DnaJ heat shock protein family (Hsp40) member C6)
- DTNA (dystrobrevin alpha)
- EXOSC4 (exosome component 4)
- GFPT1 (glutamine--fructose-6-phosphate transaminase 1)
- GMNN (geminin DNA replication inhibitor)
- HAVCR1 (hepatitis A virus cellular receptor 1)
- HTR3A (5-hydroxytryptamine receptor 3A)
- IKBKE (inhibitor of nuclear factor kappa B kinase subunit epsilon)
- IL6ST (interleukin 6 cytokine family signal transducer)
- KIFBP (kinesin family binding protein)
- LMF2 (lipase maturation factor 2)
- LRFN4 (leucine rich repeat and fibronectin type III domain containing 4)
- MYDGF (myeloid derived growth factor)
- NPEPL1 (aminopeptidase like 1)
- ODAD2 (outer dynein arm docking complex subunit 2)
- PIGB (phosphatidylinositol glycan anchor biosynthesis class B)
- POP4 (POP4 ribonuclease P/MRP subunit)
- PPID (peptidylprolyl isomerase D)
- PTPN21 (protein tyrosine phosphatase non-receptor type 21)
- SLC38A6 (solute carrier family 38 member 6)
- ZNF862 (zinc finger protein 862)

Gene list: CPC016 SKB 24H-methyl 2,5-dihydroxycinnamate-10.0
